# GSE141624 1 V 7 COCAINE MOUSE

Organism: Mus musculus
Source: Enrichr library RummaGEO DrugPerturbations 2025
Set type: genes differentially expressed after treatment with a drug or compound
Resource: https://rummageo.com/

Up-regulated or higher (29):
Ifit2 Gpx3 Magel2 Card9 Tnfrsf9 Plb1 Prlhr Nol6 Ftcd Snorc Lrrc26 Irf6 Kif7 Nrarp Nhej1 Top6bl Rhpn1 Fos Tas1r1 Wdr90 Vdr Cfap100 Gbx1 Sema6c Smox
Chst14 Elmo3 Phlda3 DYNLT2

Study: GSE141624
